CPC006 HT115 6H-bo2 (inhibits rad51)-40.0
Homo sapiens, Enrichr library LINCS L1000 Chem Pert

Set type: genes differentially expressed after treatment with a drug or compound
Resource: https://clue.io/

Up-regulated or higher (84):
- DPY19L2P2 (DPY19L2 pseudogene 2)
- CTF1 (cardiotrophin 1)
- DYNC2LI1 (dynein cytoplasmic 2 light intermediate chain 1)
- CEP97 (centrosomal protein 97)
- CLDN15 (claudin 15)
- ABCA1 (ATP binding cassette subfamily A member 1)
- CDK1 (cyclin dependent kinase 1)
- ATP9A (ATPase phospholipid transporting 9A)
- CD81 (CD81 molecule)
- HDC (histidine decarboxylase)
- CYP2A7 (cytochrome P450 family 2 subfamily A member 7)
- GFAP (glial fibrillary acidic protein)
- CDT1 (chromatin licensing and DNA replication factor 1)
- AQP1 (aquaporin 1 (Colton blood group))
- CNPPD1 (cyclin Pas1/PHO80 domain containing 1)
- ANKRA2 (ankyrin repeat family A member 2)
- C1orf35 (chromosome 1 open reading frame 35)
- ASMT (acetylserotonin O-methyltransferase)
- ERLIN1 (ER lipid raft associated 1)
- GULP1 (GULP PTB domain containing engulfment adaptor 1)
- ABCA2 (ATP binding cassette subfamily A member 2)
- HSPH1 (heat shock protein family H (Hsp110) member 1)
- ADH5 (alcohol dehydrogenase 5 (class III), chi polypeptide)
- CFH (complement factor H)
- CCNF (cyclin F)
- CEACAM5 (CEA cell adhesion molecule 5)
- ASAP3 (ArfGAP with SH3 domain, ankyrin repeat and PH domain 3)
- MELK (maternal embryonic leucine zipper kinase)
- CTNNA1 (catenin alpha 1)
- TNFRSF4 (TNF receptor superfamily member 4)
- DR1 (down-regulator of transcription 1)
- DNPH1 (2'-deoxynucleoside 5'-phosphate N-hydrolase 1)
- GATA3 (GATA binding protein 3)
- MAP2K2 (mitogen-activated protein kinase kinase 2)
- ARHGAP25 (Rho GTPase activating protein 25)
- CCR9 (C-C motif chemokine receptor 9)
- NCR3 (natural cytotoxicity triggering receptor 3)
- PTK2B (protein tyrosine kinase 2 beta)
- ATP2B1 (ATPase plasma membrane Ca2+ transporting 1)
- LDHC (lactate dehydrogenase C)
- IGHM (immunoglobulin heavy constant mu)
- ASMTL (acetylserotonin O-methyltransferase like)
- NCK2 (NCK adaptor protein 2)
- MTMR7 (myotubularin related protein 7)
- ATP2A3 (ATPase sarcoplasmic/endoplasmic reticulum Ca2+ transporting 3)
- CEACAM6 (CEA cell adhesion molecule 6)
- NOP14-AS1 (NOP14 antisense RNA 1)
- ADAR (adenosine deaminase RNA specific)
- GABRB3 (gamma-aminobutyric acid type A receptor subunit beta3)
- BNC2 (basonuclin zinc finger protein 2)
- GNAT1 (G protein subunit alpha transducin 1)
- SH3BP5 (SH3 domain binding protein 5)
- CLN3 (CLN3 lysosomal/endosomal transmembrane protein, battenin)
- EP300 (EP300 lysine acetyltransferase)
- APOE (apolipoprotein E)
- KANSL2 (KAT8 regulatory NSL complex subunit 2)
- EPOR (erythropoietin receptor)
- APBB2 (amyloid beta precursor protein binding family B member 2)
- FCGR2C (Fc gamma receptor IIc (gene/pseudogene))
- C6orf62 (chromosome 6 open reading frame 62)
- RAC2 (Rac family small GTPase 2)
- YJU2 (YJU2 splicing factor homolog)
- BHLHE40 (basic helix-loop-helix family member e40)
- DLEC1 (DLEC1 cilia and flagella associated protein)
- CDHR1 (cadherin related family member 1)
- CARMIL1 (capping protein regulator and myosin 1 linker 1)
- ZFP36 (ZFP36 zinc finger CCCH-type)
- CDC40 (cell division cycle 40)
- ASRGL1 (asparaginase and isoaspartyl peptidase 1)
- SYNGR3 (synaptogyrin 3)
- ZNF586 (zinc finger protein 586)
- APBA1 (amyloid beta precursor protein binding family A member 1)
- DPM2 (dolichyl-phosphate mannosyltransferase subunit 2, regulatory)
- MEIS3P1 (Meis homeobox 3 pseudogene 1)
- XPNPEP2 (X-prolyl aminopeptidase 2)
- ANKRD12 (ankyrin repeat domain 12)
- KNOP1 (lysine rich nucleolar protein 1)
- BAHCC1 (BAH domain and coiled-coil containing 1)
- FDFT1 (farnesyl-diphosphate farnesyltransferase 1)
- PHGDH (phosphoglycerate dehydrogenase)
- CASKIN2 (CASK interacting protein 2)
- ERAP1 (endoplasmic reticulum aminopeptidase 1)
- ATP6V0E1 (ATPase H+ transporting V0 subunit e1)
- APEH (acylaminoacyl-peptide hydrolase)

Down-regulated or lower (66):
- MARS1 (methionyl-tRNA synthetase 1)
- ZNF821 (zinc finger protein 821)
- DUSP7 (dual specificity phosphatase 7)
- ZFAND5 (zinc finger AN1-type containing 5)
- CD163 (CD163 molecule)
- FTSJ1 (FtsJ RNA 2'-O-methyltransferase 1)
- STX4 (syntaxin 4)
- DUSP6 (dual specificity phosphatase 6)
- NPR1 (natriuretic peptide receptor 1)
- OSBPL3 (oxysterol binding protein like 3)
- CYP3A4 (cytochrome P450 family 3 subfamily A member 4)
- ALDH9A1 (aldehyde dehydrogenase 9 family member A1)
- TBC1D1 (TBC1 domain family member 1)
- CALD1 (caldesmon 1)
- BIRC5 (baculoviral IAP repeat containing 5)
- ELK4 (ETS transcription factor ELK4)
- HGD (homogentisate 1,2-dioxygenase)
- ISL1 (ISL LIM homeobox 1)
- ATP2B2 (ATPase plasma membrane Ca2+ transporting 2)
- CES2 (carboxylesterase 2)
- SLC4A5 (solute carrier family 4 member 5)
- C3 (complement C3)
- KNG1 (kininogen 1)
- PPFIBP2 (PPFIB scaffold protein 2)
- BIN3-IT1 (BIN3 intronic transcript 1)
- RNF19A (ring finger protein 19A, RBR E3 ubiquitin protein ligase)
- RECK (reversion inducing cysteine rich protein with kazal motifs)
- ATXN1 (ataxin 1)
- RELB (RELB proto-oncogene, NF-kB subunit)
- NRG1 (neuregulin 1)
- MAPKBP1 (mitogen-activated protein kinase binding protein 1)
- APOOL (apolipoprotein O like)
- PPIA (peptidylprolyl isomerase A)
- CCDC30 (coiled-coil domain containing 30)
- KIR3DL1 (killer cell immunoglobulin like receptor, three Ig domains and long cytoplasmic tail 1)
- SYNRG (synergin gamma)
- CLEC1B (C-type lectin domain family 1 member B)
- TNFRSF21 (TNF receptor superfamily member 21)
- MPZL1 (myelin protein zero like 1)
- ALDOA (aldolase, fructose-bisphosphate A)
- HBS1L (HBS1 like translational GTPase)
- LIMCH1 (LIM and calponin homology domains 1)
- DDX47 (DEAD-box helicase 47)
- KPNA2 (karyopherin subunit alpha 2)
- ATP6V0A1 (ATPase H+ transporting V0 subunit a1)
- CLIP1 (CAP-Gly domain containing linker protein 1)
- GMDS (GDP-mannose 4,6-dehydratase)
- PLEKHH3 (pleckstrin homology, MyTH4 and FERM domain containing H3)
- IGSF3 (immunoglobulin superfamily member 3)
- GPX1 (glutathione peroxidase 1)
- PPID (peptidylprolyl isomerase D)
- OR10J1 (olfactory receptor family 10 subfamily J member 1)
- PDE4DIP (phosphodiesterase 4D interacting protein)
- GALR1 (galanin receptor 1)
- IQCH (IQ motif containing H)
- BZW1 (basic leucine zipper and W2 domains 1)
- KCNK15 (potassium two pore domain channel subfamily K member 15)
- WWOX (WW domain containing oxidoreductase)
- HDGFL3 (HDGF like 3)
- RETREG2 (reticulophagy regulator family member 2)
- PRRC2C (proline rich coiled-coil 2C)
- DSP (desmoplakin)
- CD68 (CD68 molecule)
- RAB5A (RAB5A, member RAS oncogene family)
- DKFZP434A062 (uncharacterized LOC26102)
- DDX10 (DEAD-box helicase 10)
